Organism: Homo sapiens
Source: Enrichr library LINCS L1000 Chem Pert Consensus Sigs
Set type: genes differentially expressed after treatment with a drug or compound
Resource: https://maayanlab.cloud/sigcom-lincs/#/Download

Up-regulated or higher (246):
ACKR1, ACSL1, ACSM3, ADD3, ADGRE5, ADIPOQ, ADIRF, ADRA2A, AGTR1, AHNAK2, AK4, AKAP12, AKR1C3, ALDH1A3, ALDH1L1, ALDH3A1, ALDH6A1, ALDOB, ALOX5AP, ANPEP, AOX1, AP1S2, APOBEC3B, AQP1, AQP3,
AREG, ARHGAP12, ASAP2, ASPH, ATF3, BAG3, BCL2A1, BID, BTG1, C1S, C3, CA4, CAPN1, CAPN3, CASP4, CAST, CAV1, CD36, CD72, CD9, CDKN2A, CEMIP, CHRDL1, CLC, CLDN8,
CLU, CNPPD1, COQ8A, CREB1, CRISP3, CRTAP, CRYAB, CRYL1, CRYM, CSGALNACT1, CSTA, CTSZ, CXCL1, CXCL12, CXCL13, CXCL14, CXCL2, CXCL3, CYB5A, CYFIP2, CYP4A11, DEFB1, DENND2D, DHRS9, DHTKD1,
DMAC2L, E2F2, EBP, ECHDC3, EFEMP1, EGR3, EIF2S3, EPHA3, EREG, EXOSC4, FABP4, FAIM, FAM13A, FAS, FCN1, FHL1, FOSB, FYN, G0S2, GABARAPL1, GABRP, GALNT14, GDF15, GNA11, GPD1L,
GPM6B, GPR137B, GRB7, GSDMB, GUCY1A1, HELLS, HLF, HMGCS2, HNRNPA0, HPD, HPRT1, HSD11B1, HSPA8, IGBP1, IGLL1, IL1B, INHBA, IRS2, JAG1, KCNJ15, KLF11, KLF6, KLF9, KRT14, KRT23,
KRT5, LAMC1, LHFPL6, LILRA2, LMO4, LOX, LPL, LPP, LTB, LTBP2, LTF, MAFB, MAGEA12, MAGEA3, MAGEA6, MAL, MAN1C1, MARCKS, MEOX1, MFAP5, MGAM, MICAL2, MID1, MME, MNDA,
MS4A3, MSRA, MT1G, MT1HL1, MT1X, MTHFD1, MYCL, NACC2, NCK1, NEDD9, NFIB, NRN1, NT5DC2, NTRK2, OAT, OLR1, PAX5, PCK1, PCK2, PCNA, PCOLCE2, PCTP, PDCD4, PDGFA, PDZK1IP1,
PELI2, PER2, PEX11A, PFKFB3, PFKP, PIGB, PLP1, PLPP1, PMM2, PPARG, PPM1H, PRKX, PRUNE2, PSCA, PTGER4, PTHLH, PTPRK, PUF60, PXDC1, RAB4A, RAD51C, RARRES1, RCAN1, RHOB, RIN2,
RMND1, RNF167, RPA3, RPP38, S100A12, S100A8, S100A9, SAT1, SGK1, SH3GL2, SHOC2, SLC1A4, SLC22A4, SLC25A5, SLC26A2, SLC27A2, SLC31A2, SLC3A1, SLC4A4, SLC6A15, SMS, SNAP25, SORBS1, SORBS2, SPARCL1,
SPOCK1, STXBP2, TARBP1, TCIM, TKT, TMT1A, TNFAIP3, TNFAIP6, TNIP1, TNS1, TPM1, TREM1, TRIB2, TSC22D1, TSPO, TUBA4A, UBE3C, VWF, WIPI1, ZBTB16, ZNF395

Down-regulated or lower (246):
SERPINA5, CSK, CNOT4, PPP1R3C, CXCL8, ADGRL2, PSMA4, TREM2, CDH2, MYL4, CYCS, NDUFS6, FOS, LYPD3, PHOX2B, SQOR, TIAM1, SLCO4A1, PLS1, A2M, RHBDF1, PEG3, HMGB2, ASS1, TMEM45A,
NPIPB3, SLC27A6, RPS4Y1, MATN2, DAPK1, CD8A, APOA2, IGF2BP3, RELB, NTS, SFTPC, TUBB2B, KDM5D, SLC75A1, IKZF1, VAMP1, TOR4A, TPSB2, ST6GALNAC5, ICE1, PTN, FAM162A, ZNF589, HOXB2, TMSB15A,
BST2, AGR2, SCGB1D2, SELENOF, CLDND1, RALA, FRZB, NCKAP1, NXN, CNMD, ATP2B1, MUC5B, HSD17B2, S100A14, ASRGL1, ITM2A, TFF1, SERPINA3, TYMP, CTSD, TSEN34, JCHAIN, CHAC1, ABCC3, ADAM28,
CDC25B, TENT5C, EIF1AY, RBFOX2, PLA2G2A, LYZ, MBOAT7, UCP2, GNLY, SAMSN1, VEGFA, TIMM17B, EPHB2, APOC1, SPRY4, SCGB2A1, FOXA2, IGF1, TTR, SFTPB, PDGFRA, ESR1, LIN28A, TIMP1, TSPAN13,
S100A7, TMEM33, APOA1, MFNG, ADPGK, PTPRN2, AFP, ROBO1, DUSP11, SLC17A9, CEACAM6, TMEM259, EFNB2, LIMS1, MOXD1, SKP2, SERPINB9, NELL2, CD84, RBM47, ITGAE, CD200, PDGFC, SCD5, AP2S1,
HES1, DLC1, CD40, NQO1, FGG, HGF, LUM, MXRA5, DDX3Y, LGALS4, GATA2, INTS3, SLC1A1, ODC1, GNAS, TOMM70, ISL1, CLIC3, CLTB, MARCKSL1, SERPINE2, RTN2, FGA, SPRED2, BAD,
TMEM158, AKR1B10, MAGED1, RAMP1, SMAD7, ADGRG2, CALCRL, MEIS2, TESC, GJA1, CHRNA3, COL9A2, SH3BGRL3, PLCB1, MAPRE1, REEP1, ATP8A1, LIPG, HOXA11, TOX3, PBX3, PPP1R9A, TENT4A, TSPAN8, TGFBI,
CANT1, ALDH1A2, NECTIN2, PSG5, FLT1, DESI2, NES, MYBL1, EEF1A2, HPGD, GULP1, COG7, GPR37, ATP2A3, WNT4, CYB5R1, PLEK, TM4SF4, COLEC12, FOXF1, PEG10, STIMATE, OPHN1, NEFH, IFI6,
COL11A1, EZH2, SPTLC1, TFPI, STMN2, MEST, AHNAK, SYT17, LSAMP, GPC3, ID1, LXN, MAMLD1, CEACAM5, SELENOW, HOPX, ARHGDIB, VASH1, ANXA5, TFF3, SORD, MYRF, RAB25, PRDX2, APOB,
BEX1, TCAF1, CRABP1, SPP1, LAMP5, PDLIM1, COL1A2, PLCXD1, CTSE, DLK1, UBE2J1, EMP3, SFTPA2, SPEN, ANKRD46, BPIFA1, HAPLN1, IGFBP1, RASGRP3, ECM1, GALC

Gene set: Cyclandelate
